# ALS (Amyotrophic Lateral Sclerosis) C0002736 human GSE833 sample 283

Organism: Homo sapiens
Source: Enrichr library Disease Perturbations from GEO
Set type: genes differentially expressed in disease samples or models against controls
Resource: http://www.ncbi.nlm.nih.gov/geo/

Up-regulated or higher (345):
PBXIP1, ACAP1, TXNIP, JOSD1, ARHGDIB, ENTREP1, CTNND2, RPS15A, GSTM1, ANXA11, FKBP8, APOE, TUBA3C, IL2RG, KANK1, CTSD, RPS16, TAGLN2, SERPING1, STOM, MME, MLC1, ITGB2, PARK7, RRAS,
PCBP2, DRD4, RPS19, ATP5F1C, STXBP2, TUFM, ADIRF, RPS21, UBA7, PMP22, KARS1, FCER1G, CD164, CCND2, RHOC, CLTC, RIN1, RNF10, ATP1B2, TRIM28, ILF2, RPS2, RPLP2, SLC2A1, HLA-DPA1,
RPS18, TCEA2, RPS25, RPS9, PNP, MT1E, MT1M, LY6E, AARS1, MIF-AS1, AGT, ATP5F1A, CX3CR1, PTPRS, APEX1, SPCS2P4, HLA-DMB, NOS3, MT3, H3P6, PSMA4, HYAL2, RPL7A, STARD3, LOC100128155,
RER1, POLR2J, CYBA, CLCNKA, COX6B1, RHOA, DPYSL3, PCDHGA9, RPS5, RPS11, EEF1G, COX8A, HLA-DRA, CTSH, PTMS, CEBPD, MPRIP, POLD4, CA9, AQP1, IFITM3, AQP2, PLEC, CDA, SEPTIN2,
ALOX5AP, MARCKS, RPL35, AAMP, MLEC, ZNF638, CD81, RPS8, AEBP1, SREBF1, APOC1, C1QB, RPS26P8, ARF3, SECISBP2L, GAPDH, RNASE2, OGDH, DNAJB1, PDIA5, LPGAT1, CYFIP1, DRAP1, EMP3, ZFP36,
VIM, YBX1, IFITM1, PRKCD, RPL14, TOMM20, HNRNPA1, TLE5, CD74, SPARC, GPX1, TUBB4A, LOC100132540, RPL23AP82, RPL27, PSMB1, G6PD, MNX1, PDXDC1, EIF3F, RPL12, ASAH1, GSTP1, NONO, NUDT1,
PPARG, GNAS, MAOB, SDC4, ALDH1A1, CAP1, RPL32, EIF1, PSAP, S100A11, NPIPB3, RPL13, DDX39B, RPS10, RPS14, LOC100133583, F3, IFI30, SLC25A6, SNRPD2, RPS15, HLA-DMA, CCNI, APOD, DYNLT1,
POFUT1, CFL1, DDR1, GNB2, RPLP1, CD9, NME4, RAC1, RPL28, MT2A, RPL41, ATP6V1F, IGLJ3, CFAP410, RPSA, CALR, CRIP2, GPNMB, C4A, CSTB, CLCNKB, RACK1, APRT, PALM, USF2,
ANXA2, PLCD1, EIF4A3, MT1H, EIF4H, CD37, DTX2P1-UPK3BP1-PMS2P11, A2M, RPL4, ID3, RALGDS, HSPB1, UBE3A, CD99, SPTAN1, ETV2, RPL36AL, EZR, PFN1, MMP2, RPA2, RPL8, ZIC1, WAS, S100B,
ERH, SETDB1, ARL6IP1, APLP2, PUM2, HAAO, ZNF254, EIF4A1, IL32, HLA-C, PLCB2, ACADVL, ITPKB, OAZ1, ZNF33B, PAX6, SPARCL1, SLC1A3, LGALS3, RPL29P11, CANX, RPLP0, FTL, PMP2, TTLL12,
CELA2A, HSD17B3, AQP4, LTA4H, NR2F6, CSRP1, GPR68, TSPO, CD14, NBL1, ECHS1, PABPC1, APLNR, CHI3L2, PSMB2, IGLV2-14, RPL27A, FOXO4, RPL31, RPL19, SUPT6H, ARHGDIA, CKB, PRKCSH, LOC100133953,
PSMB6, SMAD7, PARP4, ID2B, MT1X, CST3, BLVRB, CLU, CMTR1, RNASE1, HLA-F, MYCLP1, RPL18, BAP1, ABLIM1, NCSTN, HADHB, PTGDS, CRMP1, SERPINA3, PRNP, DAO, KRT16, ODC1, ACO2,
CLDN5, C3, NEDD8, CPNE1, GPM6A, HLA-A, CHKA, CAPG, NCAPD3, RPL18A, NPC2, MORF4L2, SPOCK2, RHOG, ATIC, ZFP36L2, ARHGAP25, RPSAP26, AKT2, LGALS9, RPS17, ALDH2, H2AC15, SLC35B1, AKR1A1,
CELP, CHI3L1, HNRNPL, RPL17, ESD, STXBP3, MAL, CA7, RPL3, CREB3, BCL9, FSCN1, B2M, COL1A1, TST, ITGB4, CLIC1, TMBIM6, TMEM94, SND1

Down-regulated or lower (255):
RPL9, PVALB, ABRAXAS2, ETFB, SQLE, MAP4, CCDC85B, RPS24, TXN, ETV4, MYL6, FYN, RXRG, EEF1A2, HSPD1, DNM1, SELENOW, ENO1, CTDSP2, FEZ1, KPNB1, PCSK6, ATP6V1B2, PPIA, HTRA1,
STXBP1, LOC100133684, COX7A2, GMFB, FUS, RPL6, FKBP4, ASMT, DCAF8, PDLIM1, ARF1, GPX4, TF, CNP, CYB5A, ECM1, PTCH1, C1R, DPYSL2, ALK, SNRNP70, MLLT11, PRDX2, RAPGEF5, RCAN2,
GDI1, EEF2, NEFL, TKT, GFAP, TMSB4X, CTNNB1, ENO2, HMGN2, PCYT2, SPP1, RPS29, CALM2, SELENOP, UBA1, RPL38, DGKZ, ISG15, RPS28, COXFA4, HSP90AB1, TPTEP1, ATP1A3, CLTA, QSOX1,
HNRNPA2B1, RPS27A, RPL10A, MAST1, CNTN2, ATP5F1B, DHCR24, RPL24, PSD, PTP4A2, GNAI2, ENPP2, CRYAB, COX5B, PSME3, RBPJ, ACTB, KIAA0513, SLC25A3, CTRC, AP2S1, ATP5PF, COL9A2, SGSH, YWHAB,
IGFBP6, YWHAE, HSPA1B, GPC1, PAFAH1B1, QDPR, YWHAQ, IFI44L, FTH1, LGALS1, JUND, ATP1B1, NPM1, CSNK1E, EIF4G2, DDT, RPL39, ST3GAL4, RPL23, CYP51A1, GLUL, COL6A1, BTN3A2, ATP6V0C, RASSF2,
LYZ, SLC18A3, ATP5MC3, GUK1, TUBB3, GOT1, GCGR, VAT1, STMN1, MAPK3, COX5A, CYFIP2, CYB5R3, APLP1, COX6A1, GSN, HAS3, ACOT7, RPS6, MYLK, CHIC1, MBP, CCNE1, COPA, SEMA3B,
DNAJC7, COX6C, FNTA, MAP1B, TAX1BP1, NUCLEOLIN, STMN2, EFNB3, EEF1D, TUBA1A, FKBP2, BAD, RPS27AP16, MGLL, ISCU, PRKCZ, TNXB, COX7C, TCIRG1, SLC9A1, ACLY, CCL17, MYL2, FOXF2, ILK,
UCHL1, MX1, IFI6, HBA1, GJB1, SOD1, CD22, SH3GL3, ALDOC, NEFH, SCG5, KLK6, STIP1, HSP90AA1, CARTPT, UQCRH, RTN1, LIMK1, RPL34, ANXA6, RPL37A, DMWD, PXN, MAPK6, LDHB,
CYP1A2, CSRP3, TBCB, SULT1A4, PLP1, EIF2S2, RFX5, ADIPOQ, FGFR1, MRPL28, SNRPN, PRPH, PRKAR1B, TSPAN8, YWHAH, LOC649970, GNG11, ALPL, IER2, HMGB1, EEF1A1, FDFT1, DYNLL1, NDRG1, RAB13,
ARHGAP4, THY1, ALPP, TNK2, NEFM, APOC3, FASN, PRDX1, CHKB, MFGE8, RPS3A, POLD1, PSMC5, FAH, APP, PRKACG, IRF5, MPP3, CALB2, FPGS, LOC100133842, GLI3, CDKN1C, GPM6B, PEBP1,
MDH1, AANAT, ACTG1, RPS23, PEA15

Study: GSE833
